Set: Progesterone-148 uM in DMSO-Rat-Primary rat hepatocytes-0.67d
Species: Rattus norvegicus
Database: Enrichr library DrugMatrix
Set type: genes differentially expressed in rat or human cells and tissues after a compound
Resource: https://ntp.niehs.nih.gov/drugmatrix/

Up-regulated or higher (297):
Ece1, Slc25a3, Rab21, Cdh17, Wdr12, Pacc1, Vps36, Wbp1l, Lypla2, Cisd1, Vps35l, Tubb4b, Uap1l1, Ipo7, Atp5mc2, Rnase4, RGD1565157, Prdx1, Nob1, Ttn, Rnf10, Wdr83os, Plin3, Rnasek, C18h18orf32,
Glul, Clta, Nomo1, Gars1, Dnase2b, Eef2, Mrpl28, Pmvk, Ppp1cb, Coa5, Tnfrsf12a, Tbca, Ndufb5, Tmem126a, Ppif, Ccng1, Tpm4, Sat2, Anapc5, Grhpr, Rpl39, HIAT1, Ybx3, Ppm1a, Urgcp,
Ap2m1, Ltap1, Rnh1, Comt, Cyb5a, Tardbp, Dgat2, Mrto4, Eif4g2, Rpl32, Paox, Eif3g, Ddx1, Lgals3, Rpl10, Bud23, Mrps18a, Casp4, Vmp1, Glmp, Atad3a, Hbs1l, Sdf4, Mrpl17, Emc10,
Mthfd2, Tpp1, Dynll2, Rps15, Dmac1, Lcn2, Mbd3, Txndc12, Rpl12, Ndufaf8, Dennd5a, Rpl23, Ssr2, Npm1, Rpsa, Rps11, Smim14, Havcr1, Rbm3, Cyp3a23-3a1, Lyar, Ddx27, Iars1, Tprg1l, Ints13,
Stat3, Lamp1, Dot1l, Cyp2e1, Mrps18b, Plpp2, Naxd, Sult1e1, Dync1i2, Tmem256, Agt, Rpl29, Card19, Creld2, Apoa5, Ppp2ca, Akr1a1, C1qbp, Tsku, Septin2, Xylb, Cox7a2l, Camk1, Abcc2, Cd63,
Cyb561, Skap2, Gtpbp2, Pdcl3, Olig1, Bri3, Tmt1a, Ybx1, Gipc2, Cycs, Eif4e2, Psmg1, Isyna1, Anxa5, Lamp2, Ndufa5, Abhd2, Hrg, Use1, Psat1, Wfdc2, Nrbp2, Atp6ap2, Atp5mc1, Fabp1,
Sdhb, Mgat4b, Myh9, Spp2, Rexo2, Ndufa3, Lamtor1, Vrk3, Pkp2, Cyp3a18, Pitpnb, Ip6k1, Atp6v0b, Depp1, Eef1g, Guk1, Hspa5, Cd14, Slc3a2, Rps10, Lurap1l, Tatdn2, Atp6v1f, Spns1, Pfdn1,
Pmm2, Rps3a, Atp5f1c, Cuta, Dnajc3, Rps6, Desi2, Eif2s1, Ppp3r1, Atp5f1d, Fkbp11, Esd, LOC689601, Fkbp1a, Psme3, S100a10, Eef1b2, Azgp1, Mrps12, Rpl35a, Ctsl, Lrpprc, Abcb11, Os9, Etf1,
Nxt1, Armc10, Ipo4, Mrpl45, Tmem147, Tagln2, Hsbp1, Ube2b, Jagn1, Pum3, Stard10, Ndfip1, Acsl3, Psmc4, Cmbl, Hspe1, Nme2, Vdac2, Fetub, Mrps28, Rmnd5a, Ppdpf, Yars1, Ethe1, Ptpn11,
Gdi2, Snx2, Rpl10a, Rab24, Lsm14a, Retreg1, Pon1, Rps19, Zfp36l1, Fbxo6, Akr1c14, Lamtor3, Anapc11, Adh1c, Tomm20, Atp5f1a, Cnppd1, Gpnmb, Ndufb10, Rad23b, Mif, Ndufb7, Bzw1, Sumo3, Slc22a1,
Acot9, Mrps7, Manf, Gtf2h5, Srm, Rab29, Mrps24, Optn, Cnot10, Nme6, Btf3, Bola1, Mrpl53, Nop53, Tmem150a, Comtd1, Cstb, Acy1, Dnpep, Ifrd2, Bckdhb, Wdr1, Sars1, Llph-ps1, Tfrc,
Stbd1, Hmga2, Ptges2, Ube2j2, Serpina3c, Npc2, Fads3, Mknk1, Dpp4, Park7, Rab11a, Rpl21, Selenow, Eif2s2, Nsun2, Tars1, Atp5po, Ndufb8, Carhsp1, Hspb8, Micos10, Glod5

Down-regulated or lower (303):
A2m, Abi1, Acadl, Acsl4, Acta2, Adi1, Adora3, Adtrp, Agrn, Akr7a3, Alad, Alb, Alcam, Anp32a, Apcs, Apoa1, Apoa2, Apoc1, Apoe, Araf, Arap1, Arf4, Arhgap8, Arl6ip5, Asgr1,
Avpr1a, Baat, Babam1, Babam2, Bcap31, Btg2, C13h1orf115, C2, C4bpa, C4bpb, C9, Ca3, Canx, Cbr4, Ccl2, Ccl6, Cd1d1, Cd2bp2, Cd302, Cd74, Cdc50a, Cdh1, Cdv3l1, Cfap20, Cfi,
Cfl1, Chordc1, Cideb, Clu, Cnn2, Cnn3, Cnot7, Cnp, Commd8, Copb2, Cops6, Copz1, Coq3, Cox17, Cox19, Cp, Cpn1, Cr1l, Creg1, Crot, Cxcl1, Cxcl11, Cxcl9, Cyp1a2, Cyp2c22,
Cyp2c6, Cyp2f4, Cyp51, Ddx24, Ddx50, Decr1, Dlat, Dnlz, Dstn, Dus1l, Dusp22, Dusp3, Dync1li2, Dynll1, Ebpl, Ei24, Eif5, Ephx1, F10, Fabp7, Fam162a, Flna, Fundc1, G3bp2, Gadd45a,
Gadd45gip1, Gbe1, Gc, Gclc, Gclm, Gda, Gfer, Gnb1, Gpx2, Gspt1, Gstm1, Gsta3, Gstp1, Gstt3, Hao2, Hipk1, Hmgn1, Hmgn3, Hmox1, Hnrnpa1, Hnrnpk, Hnrnpm, Hp, Hsd17b6, HSD3B, Ibsp,
Immt, Inhbe, Irak1, Irf1, Itm2c, Jtb, Kcna2, Khk, Klc1, Klf6, Pnp, Kmt2b, Lamtor2, Ldha, Ldhal1, Lman1, LOC100910973, LOC120101643, LOC120102456, LOC685548, Lrpap1, Lsr, Lyplal1, Map2k5, Med1,
Mfge8, Mgat1, Mgat3, Mgmt, Mgst1, Mmp14, Mpnd, Mpp1, Mrfap1, Mrpl42, Mrps5, Msmo1, Msrb1, Mtarc2, Myadm, Nap1l4, Ncln, Nedd8, Nfe2l2, Nlgn2, Notch2, Nptxr, Nqo1, Nrep, Nsdhl,
Nsmce1, Oser1, P4hb, Pabir1, Pah, Parp16, Pawr, Pdlim1, Pecr, Pgam1, Pgap2, Pgrmc1, Pigr, Plaa, Plat, Plbd2, Plcg1, Pnrc1, Ppfibp1, Ppp1r3c, Ppp2cb, Prdx4, Prelid1, Psma2, Psma4,
Psmb10, Psmb2, Psmb9, Psmd3, Psmd4, Psmd5, Psme1, Psme2, Ptgr1, Pts, Pttg1ip, Rack1, Rarres2, Rbbp7, Rbis, Rbm22, Rbp1, Rbpms2, RGD1561181, RGD1563521, RGD1564906, Rhoa, Rhoc, Rhog, Rnf130,
Rnls, Rpl6, Rps20, RT1-Da, S100a16, Sc5d, Sdf2l1, Sec11a, Sec11c, Sec22b, Selenbp1, Selenof, Selenop, Serbp1, Serpina10, Serpina3n, Serpinb9, Sert1, Sh3bgr, Shmt2, Slc16a3, Slc22a18, Slc2a1, Slc39a10, Slc39a4,
Slc40a1, Slc48a1, Slc4a4, Smad5, Snrpel1, Snw1, Snx3, Sod1, Sod2, Sox4, Sptbn1, Sqor, Srd5a1, St3gal6, Stap2, Stmn1, Sult1a1, Dst, Tagln, Taldo1, Tent2, Tgif1, Timcc, Timm8a1, Tm4sf4,
Tmed10, Tmem14c, Tmem176a, Tmem222, Tmem223, Tmem50a, Tomm22, Tpt1, Trak2, Tspan31, Txn1, Tyrobp, Uba2, Ube2j1, Ube2l6, Ube2z, Ubqln1, Ugdh, UGT1A6, Ugt2b15, Urah, Urod, Uso1, Usp14, Wbp2,
Ythdf3, Zfand6
